Set: LJP005 HA1E 24H-WH-4-025-3.33
Species: Homo sapiens
Database: Enrichr library LINCS L1000 Chem Pert
Set type: genes differentially expressed after treatment with a drug or compound
Resource: https://clue.io/

Up-regulated or higher (69):
ABCG1 AKR1C1 ALDH6A1 ANK3 ATP9A AZU1 BDH2 BEX3 BST2 C14orf132 CAMK2N1 CAST CCNG2 CD9 CEBPD CELSR2 CES2 CHI3L1 COL21A1 COL3A1 CTSD CTSK CTSV CXADR CXCR4
DPP4 ECH1 EFNA1 ENPP2 ERBB3 FCGRT GBA1LP H2BC5 HMOX1 HOXA5 HPGD IQGAP2 LIMCH1 MDK MGP MYL6B PAN2 PBLD PBX1 PCP4 PDZK1 PEG3 PHYH PIK3R3 PIP5K1B
PRG2 PSMB8 PTN RAP2A RARRES2 RBM47 SERPINF1 SOX4 SPINT2 SULT1A1 TMEM106C TMSB15A TMT1A TNFSF10 TPP1 TRIM2 TXNIP VAT1 WWOX

Down-regulated or lower (94):
ABCE1, ABL1, ADM, AMD1, AQP3, AREG, ASPH, AXL, BDNF, BNIP3, CAV1, CCL2, CCN1, CCND1, CD44, CD59, CEP170, CFLAR, CHORDC1, CLIC4, DDX21, DENND5A, DKK1, DLX2, DPH2,
DPYSL3, EDN1, EGF, EIF5, EIF5A, EPHA2, EREG, FABP5, FERMT2, FKBP14, FOSL1, GBP1, GLIPR1, GPRC5A, IER3, IGFBP3, IGHM, IL6, IL6ST, INHBA, ISG20, JMJD6, LAMC1, LMCD1, LRRC59,
LTF, MAFF, MAP7, MARCKS, MCL1, ME2, MOK, MT1E, MT1X, MYC, MYO1B, NOP16, NRG1, P4HA2, PHLDA1, PHLDA2, PIP, PLAT, PLK2, PLOD2, PMEPA1, POU2AF1, PYCR1, RCAN1, RRAS2,
RRS1, SACS, SERPINE1, SGK1, SLC35F2, SLC39A14, SMURF2, SRM, STK17A, TGM2, THBS1, TM4SF1, TMEM47, TNFRSF12A, TPM1, TUBB2A, TXNDC9, UAP1, XIST
